CPC006 TYKNU 6H-BRD-K28907958-11.1
Homo sapiens, Enrichr library LINCS L1000 Chem Pert

Set type: genes differentially expressed after treatment with a drug or compound
Resource: https://clue.io/

Up-regulated or higher (129):
- AAK1 (AP2 associated kinase 1)
- ACSF2 (acyl-CoA synthetase family member 2)
- ADCYAP1 (adenylate cyclase activating polypeptide 1)
- AFAP1 (actin filament associated protein 1)
- AK2 (adenylate kinase 2)
- AKAP13 (A-kinase anchoring protein 13)
- AMDHD2 (amidohydrolase domain containing 2)
- ANXA2P1 (annexin A2 pseudogene 1)
- ANXA2P2 (annexin A2 pseudogene 2)
- APEH (acylaminoacyl-peptide hydrolase)
- APMAP (adipocyte plasma membrane associated protein)
- APOE (apolipoprotein E)
- AQP1 (aquaporin 1 (Colton blood group))
- ARHGAP26 (Rho GTPase activating protein 26)
- ARHGAP33 (Rho GTPase activating protein 33)
- ARHGAP35 (Rho GTPase activating protein 35)
- ARHGEF3 (Rho guanine nucleotide exchange factor 3)
- ARID5B (AT-rich interaction domain 5B)
- ARIH1 (ariadne RBR E3 ubiquitin protein ligase 1)
- ARL2BP (ARF like GTPase 2 binding protein)
- ARL6IP1 (ARL6 interacting reticulophagy regulator 1)
- ATAD2 (ATPase family AAA domain containing 2)
- ATP11A (ATPase phospholipid transporting 11A)
- ATP2B1 (ATPase plasma membrane Ca2+ transporting 1)
- ATP2B3 (ATPase plasma membrane Ca2+ transporting 3)
- ATP6V0A2 (ATPase H+ transporting V0 subunit a2)
- ATXN10 (ataxin 10)
- ATXN2L (ataxin 2 like)
- B9D2 (B9 domain containing 2)
- BAHCC1 (BAH domain and coiled-coil containing 1)
- BCLAF1 (BCL2 associated transcription factor 1)
- BPESC1 (blepharophimosis, epicanthus inversus and ptosis candidate 1)
- C11orf71 (chromosome 11 open reading frame 71)
- C5 (complement C5)
- C6orf62 (chromosome 6 open reading frame 62)
- CACNG5 (calcium voltage-gated channel auxiliary subunit gamma 5)
- CALU (calumenin)
- CARMIL1 (capping protein regulator and myosin 1 linker 1)
- CCDC59 (coiled-coil domain containing 59)
- CCL25 (C-C motif chemokine ligand 25)
- CD44 (CD44 molecule (IN blood group))
- CDC14B (cell division cycle 14B)
- CEP72 (centrosomal protein 72)
- CERS4 (ceramide synthase 4)
- CFH (complement factor H)
- CHD8 (chromodomain helicase DNA binding protein 8)
- CLCNKB (chloride voltage-gated channel Kb)
- CLDN7 (claudin 7)
- CLINT1 (clathrin interactor 1)
- CLN8 (CLN8 transmembrane ER and ERGIC protein)
- COL2A1 (collagen type II alpha 1 chain)
- CXCR4 (C-X-C motif chemokine receptor 4)
- DDB2 (damage specific DNA binding protein 2)
- DDX18 (DEAD-box helicase 18)
- DKK3 (dickkopf Wnt signaling pathway inhibitor 3)
- DNAAF2 (dynein axonemal assembly factor 2)
- DNTTIP2 (deoxynucleotidyltransferase terminal interacting protein 2)
- DPM2 (dolichyl-phosphate mannosyltransferase subunit 2, regulatory)
- DTNA (dystrobrevin alpha)
- DUSP5 (dual specificity phosphatase 5)
- EDA (ectodysplasin A)
- EDEM2 (ER degradation enhancing alpha-mannosidase like protein 2)
- EDEM3 (ER degradation enhancing alpha-mannosidase like protein 3)
- EIF4B (eukaryotic translation initiation factor 4B)
- EMC7 (ER membrane protein complex subunit 7)
- EN1 (engrailed homeobox 1)
- ENPP1 (ectonucleotide pyrophosphatase/phosphodiesterase 1)
- EPHA3 (EPH receptor A3)
- FAM149B1 (family with sequence similarity 149 member B1)
- FERMT2 (FERM domain containing kindlin 2)
- FRY (FRY microtubule binding protein)
- FZD3 (frizzled class receptor 3)
- GOLGA2 (golgin A2)
- GPC1 (glypican 1)
- GPR107 (G protein-coupled receptor 107)
- GRIN2A (glutamate ionotropic receptor NMDA type subunit 2A)
- GZMA (granzyme A)
- HAB1
- HAVCR1 (hepatitis A virus cellular receptor 1)
- HLA-DRA (major histocompatibility complex, class II, DR alpha)
- HLF (HLF transcription factor, PAR bZIP family member)
- HNF4G (hepatocyte nuclear factor 4 gamma)
- HNRNPA3 (heterogeneous nuclear ribonucleoprotein A3)
- HOMER2 (homer scaffold protein 2)
- HTR5A (5-hydroxytryptamine receptor 5A)
- HYMAI (hydatidiform mole associated and imprinted)
- ID4 (inhibitor of DNA binding 4)
- IL17RC (interleukin 17 receptor C)
- ITGA2B (integrin subunit alpha 2b)
- ITGA5 (integrin subunit alpha 5)
- JPT2 (Jupiter microtubule associated homolog 2)
- LAP3 (leucine aminopeptidase 3)
- LETM1 (leucine zipper and EF-hand containing transmembrane protein 1)
- LILRB3 (leukocyte immunoglobulin like receptor B3)
- LINC00472 (long independently transcribed non-coding RNA 472)
- LOC100505650
- LSM14A (LSM14A mRNA processing body assembly factor)
- MIA2 (MIA SH3 domain ER export factor 2)
- MPC2 (mitochondrial pyruvate carrier 2)
- NABP1 (nucleic acid binding protein 1)
- NOX4 (NADPH oxidase 4)
- NPR2 (natriuretic peptide receptor 2)
- PAX8 (paired box 8)
- PHKB (phosphorylase kinase regulatory subunit beta)
- PLPBP (pyridoxal phosphate binding protein)
- PLXDC1 (plexin domain containing 1)
- PNP (purine nucleoside phosphorylase)
- POLD4 (DNA polymerase delta 4, accessory subunit)
- PPAN (peter pan homolog)
- PRCP (prolylcarboxypeptidase)
- PWP1 (PWP1 homolog, endonuclein)
- RAB3GAP2 (RAB3 GTPase activating non-catalytic protein subunit 2)
- SH3BP5 (SH3 domain binding protein 5)
- SMC1A (structural maintenance of chromosomes 1A)
- SYK (spleen associated tyrosine kinase)
- TAF1A (TATA-box binding protein associated factor, RNA polymerase I subunit A)
- TGOLN2 (trans-golgi network protein 2)
- TMEM230 (transmembrane protein 230)
- UBQLN2 (ubiquilin 2)
- UTP14A (UTP14A small subunit processome component)
- WASHC3 (WASH complex subunit 3)
- ZNF839 (zinc finger protein 839)
- ZNF84 (zinc finger protein 84)
- ZNF93 (zinc finger protein 93)
- ZNHIT1 (zinc finger HIT-type containing 1)
- ZNRF4 (zinc and ring finger 4)
- ZP2 (zona pellucida glycoprotein 2)
- ZRSR2 (zinc finger CCCH-type, RNA binding motif and serine/arginine rich 2)
- ZYX (zyxin)

Down-regulated or lower (64):
ABHD6, ACOT7, ADAM23, ADD3, AOAH, AP3S2, APOC4, ARL3, ARMH3, ASB1, ASGR2, BBS7, BCKDHB, BRCA2, BRD4, BTBD7, CALHM2, CAPNS1, CAPRIN1, CCL19, CCL5, CDK10, CEBPE, CES3, CETN3,
CIB2, CNOT4, CNTNAP1, COMT, COPB2, CRK, CRYZ, DBR1, DCAF8, DDX19A, DEGS1, DENR, DHRS2, DKC1, DTNB, DUSP3, ECEL1, EID1, EML3, ESRRA, FAM50A, FGFR3, GABRR2, GATA3, GNL3L,
GRB7, H2AC16, HBS1L, LRP2, NOX1, NTRK2, NUP153, OR10J1, PLA2G4A, PUM2, RPL39L, SGCB, STAT5B, ZNF862
